Organism: Homo sapiens
Source: CM4AI KOLF21J CRISPRi Gene Perturbation Atlas, Harmonizome

Up-regulated genes (238):
ABCB6, ACER1, ACSL1, ACSM5, ACVR1, ADRA2C, ALG10B, AMER3, ANAPC13, ANGPTL5, APOBEC3H, APOBEC4, APOC4, ARSF, ART1, ATP13A4, AWAT1, AXDND1, BAAT, BCL7A, BFSP2, BHLHA9, BLNK, BRDT, C13orf46,
C15orf62, C16orf95, C1orf50, C2CD4D, CABP7, CALR3, CCDC122, CCDC198, CCDC83, CCR6, CD33, CD69, CDKAL1, CDKL1, CDX1, CFAP157, CFAP276, CGB2, CGB7, CHRFAM7A, CISH, CLCA2, CLEC2A, CLIC5, CLUH,
CMKLR2, CNDP2, CNTN6, COL13A1, COQ10A, COX6A2, CPHXL, CTSF, DDA1, DDX10, DEFB1, DERPC, DNAI2, DNAI7, DND1, DRD2, DSPP, DYNLT5, EDDM3A, EGFL6, ENTHD1, EOMES, F2RL3, FADD, FADS6,
FAM181B, FAM228A, FCGR2A, FLACC1, FLNC, FNDC9, FXYD3, FZD1, GALNTL5, GATC, GBX2, GDF7, GFAP, GH1, GJB5, GJD3, GLB1L, GLMN, GLT6D1, GORASP2, GPR108, GPR55, GSTA1, H1-4, H2AC1,
H2BK1, H4C5, HBQ1, HDC, HEATR9, HHLA2, HIP1, HOXD13, IHO1, IL10RA, IL16, IL17F, IL26, INSC, IQCJ, IRF2BP2, IRF8, ITGA10, ITIH2, JAK2, KCNF1, KIF23, KIFC1, LIX1, LORICRIN,
LRRFIP1, LTB4R2, LURAP1L, LYPD5, MKS1, MOV10L1, MSMB, NECTIN4, NEU4, NKX6-1, NMUR2, NOP56, NOTCH2NLB, NPIPA9, NR4A3, NRAP, NTRK1, NXNL1, NYAP2, OLAH, OLIG1, OPN4, OR52K2, OR56A3, OR56A4,
OR5H6, P2RY2, PADI1, PADI4, PALMD, PCDHA1, PCDHGA3, PDCD1LG2, PEX3, PIGZ, PITX3, PLAAT2, PNPLA7, PRDM7, PRRT1, PTGDR, PTPRC, PYROXD1, RERGL, RGS11, RIMS4, RNF224, RNF227, RYBP, S100G,
SDR16C5, SELL, SERPINA11, SERPINB5, SHISA8, SIGLEC11, SIGLECL1, SIM1, SIRPB1, SKOR2, SLC15A5, SLC17A1, SLC22A14, SLC24A2, SLC51A, SMIM23, SMIM33, SMIM39, SMIM45, SMO, SNTN, SPATA31G1, SRPX2, SSB, SSTR5,
SSX3, STAB1, SYNGR4, SYT1, TARM1, TAS2R10, TAS2R19, TAS2R20, TAS2R42, TBC1D3B, TBX15, TDRD6, TEAD3, TEX19, TIMM9, TM4SF1, TMEM184B, TMEM255B, TMEM86A, TMEM97, TMPPE, TNFRSF13B, TNFSF10, TNFSF9, TNNC1,
TRIM15, TRIM50, TSKS, TSPAN17, UGT2A1, UNC13C, VSIG1, WNT11, WNT9A, ZNF341, ZNF83, ZPBP2, ZSCAN4

Silenced gene: KCTD19
